# BRD-K23149109_-666_A375_6.0_h_10.0_um

Organism: Homo sapiens
Source: Harmonizome dataset LINCS L1000 CMAP Signatures of Differentially Expressed Genes for Small Molecules
Set type: small molecule perturbation
Association: gene-small molecule associations by differential expression of gene following small molecule perturbation
Measurement: gene expression by L1000 assay

Increased expression (44):
- DUSP6 (dual specificity phosphatase 6)
- NDRG1 (N-myc downstream regulated 1)
- HK2 (hexokinase 2)
- RGS2 (regulator of G protein signaling 2)
- TMEM47 (transmembrane protein 47)
- CD9 (CD9 molecule)
- NR4A2 (nuclear receptor subfamily 4 group A member 2)
- SCGB2A1 (secretoglobin family 2A member 1)
- F2RL1 (F2R like trypsin receptor 1)
- SLC2A3 (solute carrier family 2 member 3)
- GLRX (glutaredoxin)
- IGHM (immunoglobulin heavy constant mu)
- BNIP3 (BCL2 interacting protein 3)
- ENO1 (enolase 1)
- IGHD (immunoglobulin heavy constant delta)
- ABLIM1 (actin binding LIM protein 1)
- PGM1 (phosphoglucomutase 1)
- WSB1 (WD repeat and SOCS box containing 1)
- 1060P11.3
- VEGFA (vascular endothelial growth factor A)
- PMAIP1 (phorbol-12-myristate-13-acetate-induced protein 1)
- MT1E (metallothionein 1E)
- IGFBP3 (insulin like growth factor binding protein 3)
- HERPUD1 (homocysteine inducible ER protein with ubiquitin like domain 1)
- RNMT (RNA guanine-7 methyltransferase)
- IGKV4-1 (immunoglobulin kappa variable 4-1)
- HILPDA (hypoxia inducible lipid droplet associated)
- ALDOC (aldolase, fructose-bisphosphate C)
- TFRC (transferrin receptor)
- UFM1 (ubiquitin fold modifier 1)
- TXNIP (thioredoxin interacting protein)
- TNIP1 (TNFAIP3 interacting protein 1)
- FAM162A (family with sequence similarity 162 member A)
- FXYD3 (FXYD domain containing ion transport regulator 3)
- ENO2 (enolase 2)
- S100P (S100 calcium binding protein P)
- PGK1 (phosphoglycerate kinase 1)
- ACKR3 (atypical chemokine receptor 3)
- BNIP3L (BCL2 interacting protein 3 like)
- TFF3 (trefoil factor 3)
- P4HA1 (prolyl 4-hydroxylase subunit alpha 1)
- KDM3A (lysine demethylase 3A)
- F3 (coagulation factor III, tissue factor)
- DDIT4 (DNA damage inducible transcript 4)

Decreased expression (12):
- CCNF (cyclin F)
- DNAJB1 (DnaJ heat shock protein family (Hsp40) member B1)
- HMGN3 (high mobility group nucleosomal binding domain 3)
- HPGD (15-hydroxyprostaglandin dehydrogenase)
- KYNU (kynureninase)
- MYBL1 (MYB proto-oncogene like 1)
- NME4 (NME/NM23 nucleoside diphosphate kinase 4)
- PCP4 (Purkinje cell protein 4)
- PODXL (podocalyxin like)
- PSCA (prostate stem cell antigen)
- SRC (SRC proto-oncogene, non-receptor tyrosine kinase)
- TIPARP (TCDD inducible poly(ADP-ribose) polymerase)
